Organism: Homo sapiens
Source: Enrichr library LINCS L1000 Chem Pert
Set type: genes differentially expressed after treatment with a drug or compound
Resource: https://clue.io/

Up-regulated or higher (130):
ABCA4 ABI2 ACO2 ACVR1 ADCY2 ADH5 ANXA4 ANXA7 AP3S2 APC2 APOE APOOL ARG2 ARHGAP19 ARHGAP22 ASCL1 ASGR2 ATF2 ATN1 ATXN10 BABAM2 BIRC2 C11orf71 C5 CAMTA1
CAST CBLL1 CCDC144A CCKBR CCL25 CCNB2 CD300A CDC25B CDC42EP1 CETN1 CHRNA9 CLCNKB COCH COLGALT2 CPD CRNKL1 CST6 CUL9 CYP2E1 CYP2W1 DCAF11 DDB2 DKFZP434A062 DLEC1 EHD2
ERAL1 FAIM FBXL12 FLJ42627 FOXC2 FOXG1 GAPDH GGA1 GHR GNL2 GP6 GPATCH1 GRN GSG1 GTF2H3 GYPA HEMK1 HNRNPA3 HS3ST3A1 IDUA IFT122 INF2 ING1 INTS9 ITGA4
ITGB3 ITGBL1 ITPR1 JMJD7 KIF17 KIF5C KIR2DS5 LIMCH1 MOCS2 MPC2 NCR1 NKAPD1 NOS3 NOSIP NOX1 NPBWR2 NPHP1 NPHP4 NR2F6 NUP93 PAX4 PCLAF PDGFRA PIGF PKP3
PLCE1 PLS1 PMP22 PPARG PSMB8 PTN RAP1GAP REG1CP RHOV RNASET2 SEC63 SIRT3 SLC27A3 SLC5A6 SNCA STIMATE TAF4 TANK TCF3 TCP11L1 TGFBR2 TIMM50 TLCD3A TOX4 TRIM13
UBQLN2 WASHC3 XIST ZC3H7B ZNF821

Down-regulated or lower (58):
CD81, ADI1, BLOC1S1, HSPH1, BCAP29, EML3, FERMT2, OXCT1, CCDC33, JMJD6, DOCK6, HSP90AB1, CCNF, AHNAK, DLK2, LPGAT1, SESN1, HFE, UBE3C, NPR2, ALPG, CYLD, ADH7, DDR1, CENPC,
HOXA11, HLF, PHKB, CASP3, ATP5MJ, HESX1, HS3ST1, EGFR, CHD3, ARHGAP25, MYL9, ZNF586, MELK, XBP1, STAT5B, DAXX, TFDP1, CENPM, BLNK, CALCRL, CELSR3, CCDC40, ATP6V1D, FKBP14, ZNF862,
CACNA1I, CSPG4, APOBR, FKBP4, HLTF, EID1, CHIC2, GFI1B

Set: CPC012 A549 6H-vu0410183-2-10.0
